Organism: Homo sapiens
Source: Harmonizome dataset CMAP Signatures of Differentially Expressed Genes for Small Molecules
Set type: small molecule perturbation
Association: gene-small molecule associations by differential expression of gene following small molecule perturbation
Measurement: gene expression by microarray

Increased expression (99):
- BCL11B (BCL11 transcription factor B)
- DOK5 (docking protein 5)
- MR1 (major histocompatibility complex, class I-related)
- N4BP1 (NEDD4 binding protein 1)
- SGSM2 (small G protein signaling modulator 2)
- NAB2 (NGFI-A binding protein 2)
- VARS1 (valyl-tRNA synthetase 1)
- DOK4 (docking protein 4)
- EIF4G2 (eukaryotic translation initiation factor 4 gamma 2)
- DCN (decorin)
- TTLL5 (tubulin tyrosine ligase like 5)
- IFITM1 (interferon induced transmembrane protein 1)
- IFT22 (intraflagellar transport 22)
- KMO (kynurenine 3-monooxygenase)
- SCG2 (secretogranin II)
- IFI27 (interferon alpha inducible protein 27)
- PTGER3 (prostaglandin E receptor 3)
- RPGR (retinitis pigmentosa GTPase regulator)
- ESR1 (estrogen receptor 1)
- NEK1 (NIMA related kinase 1)
- KHK (ketohexokinase)
- SEMA3F (semaphorin 3F)
- IFI6 (interferon alpha inducible protein 6)
- GABRR2 (gamma-aminobutyric acid type A receptor subunit rho2)
- ISG15 (ISG15 ubiquitin like modifier)
- OAS1 (2'-5'-oligoadenylate synthetase 1)
- SMR3A (submaxillary gland androgen regulated protein 3A)
- BTBD7 (BTB domain containing 7)
- ZNF324 (zinc finger protein 324)
- DGCR11 (DiGeorge syndrome critical region gene 11)
- MPPE1 (metallophosphoesterase 1)
- TFF2 (trefoil factor 2)
- BIN1 (bridging integrator 1)
- PLCE1 (phospholipase C epsilon 1)
- UPK2 (uroplakin 2)
- RRN3P1 (RRN3 pseudogene 1)
- YY1 (YY1 transcription factor)
- GBP1 (guanylate binding protein 1)
- RUNX1 (RUNX family transcription factor 1)
- PILRA (paired immunoglobin like type 2 receptor alpha)
- MYL10 (myosin light chain 10)
- PDK4 (pyruvate dehydrogenase kinase 4)
- ASPHD1 (aspartate beta-hydroxylase domain containing 1)
- PDE4DIP (phosphodiesterase 4D interacting protein)
- SP110 (SP110 nuclear body protein)
- KCNS1 (potassium voltage-gated channel modifier subfamily S member 1)
- APOC1 (apolipoprotein C1)
- DNAI2 (dynein axonemal intermediate chain 2)
- LRRN3 (leucine rich repeat neuronal 3)
- GPR153 (G protein-coupled receptor 153)
- TEX15 (testis expressed 15, meiosis and synapsis associated)
- FSCN1 (fascin actin-bundling protein 1)
- MGAT2 (alpha-1,6-mannosyl-glycoprotein 2-beta-N-acetylglucosaminyltransferase)
- SECISBP2L (SECIS binding protein 2 like)
- INHBA (inhibin subunit beta A)
- MXD4 (MAX dimerization protein 4)
- AKR7A3 (aldo-keto reductase family 7 member A3)
- PTPN21 (protein tyrosine phosphatase non-receptor type 21)
- CSE1L (chromosome segregation 1 like)
- KSR1 (kinase suppressor of ras 1)
- NR2C1 (nuclear receptor subfamily 2 group C member 1)
- ZNF701 (zinc finger protein 701)
- SERPINA5 (serpin family A member 5)
- ZNF639 (zinc finger protein 639)
- KRIT1 (KRIT1 ankyrin repeat containing)
- PSG9 (pregnancy specific beta-1-glycoprotein 9)
- ALDH4A1 (aldehyde dehydrogenase 4 family member A1)
- CHML (CHM like Rab escort protein)
- FBXL7 (F-box and leucine rich repeat protein 7)
- GRB7 (growth factor receptor bound protein 7)
- IPO8 (importin 8)
- SEC63 (SEC63 protein translocation regulator)
- TBC1D5 (TBC1 domain family member 5)
- KRT15 (keratin 15)
- SLC1A4 (solute carrier family 1 member 4)
- FN1 (fibronectin 1)
- RBFOX1 (RNA binding fox-1 homolog 1)
- SMC1A (structural maintenance of chromosomes 1A)
- DTNA (dystrobrevin alpha)
- BTN2A1 (butyrophilin subfamily 2 member A1)
- FLJ11292
- AP2A2 (adaptor related protein complex 2 subunit alpha 2)
- RUFY3 (RUN and FYVE domain containing 3)
- SAFB2 (scaffold attachment factor B2)
- FOSL2 (FOS like 2, AP-1 transcription factor subunit)
- USP19 (ubiquitin specific peptidase 19)
- RALGDS (ral guanine nucleotide dissociation stimulator)
- DOCK5 (dedicator of cytokinesis 5)
- ZNF22 (zinc finger protein 22)
- BAZ1B (bromodomain adjacent to zinc finger domain 1B)
- NGLY1 (N-glycanase 1)
- KAT2A (lysine acetyltransferase 2A)
- PDK1 (pyruvate dehydrogenase kinase 1)
- TMEM63A (transmembrane protein 63A)
- IRF9 (interferon regulatory factor 9)
- AUTS2 (activator of transcription and developmental regulator AUTS2)
- EML3 (EMAP like 3)
- UBXN1 (UBX domain protein 1)
- CYP3A4 (cytochrome P450 family 3 subfamily A member 4)

Decreased expression (96):
ABCC4, AKR1C3, ANKRD36, ARHGEF16, ARHGEF3, ARHGEF5, AXIN1, BCL7B, BICRA, BTF3P11, C1orf56, CCNJ, CDKN2AIP, CENPC, CHMP7, CIC, CLCN2, CLCN5, CPPED1, CUEDC1, CYP20A1, DDX6, DNAJC12, DUSP8, ERN2,
FAIM, GHR, GLI3, GMEB1, GOLGA8B, H1-4, INO80D, KCTD20, KDM5C, KRT13, LAMA3, LAMB2, LZTR1, MECR, MEIS3P1, MRNIP, MYH9, NCSTN, NLK, OR7E47P, PARD6A, PARP16, PC, PEX26, PGS1,
PIGZ, POLR3F, PRR3, PTPN9, RAB3IL1, RCBTB1, REEP4, RFNG, RHPN1-AS1, RLF, RNF19A, RPAP2, RPS6KA1, SAV1, SEMA4D, SF3A3, SH2D4A, SKA1, SLC16A6, SLC22A5, SLC29A3, SLC2A4RG, SLC38A12, SLC9A2, SNAI2,
SNUPN, SPATA7, SSR3, STAG3, STK25, STX5, STXBP2, SUZ12P1, TCTN2, TMEM132A, UAP1L1, USP36, VWA1, WDR4, ZC3H12A, ZNF408, ZNF468, ZNF668, ZNF675, ZNF84, ZXDC

Gene list: cyclopentolate-6214
